EBF1 OE MOUSE GSE2192 CREEDSID GENE 860 UP
Mus musculus (genes given as human orthologs), ChEA3 benchmark signatures

Content: genes that go up after a single transcription factor is knocked out, knocked down or overexpressed (GEO study)

Genes (282):
ABHD5, ACAA2, ACADL, ACADM, ACADS, ACAT2, ACLY, ACO2, ACOX1, ACSL1, ADIG, ADIPOQ, ADIPOR2, AGPAT3, AIFM1, AK2, AKT2, ALAS1, ALDH9A1, ALDOA, ANGPTL4, ANXA2, ARL4A, ATP1B3, ATP5F1A,
ATP5F1C, ATP5F1D, ATP5F1E, ATP5MK, ATP5PO, ATP6V0B, ATP6V1E1, BCAP31, BCKDHB, BCL2L13, CAT, CAVIN1, CAVIN2, CDKN2C, CEBPB, CFD, CHCHD3, CHP1, CHPT1, CIDEC, CLIC4, CMBL, CMPK1, COQ9, CORO1B,
COX17, COX5B, COX6A1, COX6C, COX7A2, COX7B, COX7C, CPT2, CRAT, CS, CYB5A, CYB5B, CYC1, CYCS, DBI, DECR1, DGAT1, DHRS4, DIPK1B, DLAT, DLD, DLST, DNAAF10, ECH1, ECHS1,
ECI1, ECI2, EEF1A1, EIF4A1, EPHX2, ERI2, ETFA, ETFB, ETFDH, FABP4, FABP5, FADS1, FAH, FASN, FDPS, FLNB, FTH1, G0S2, GAPDH, GCSH, GHITM, GNPAT, GPD1, GPX4, GRPEL1,
GSK3A, GSTZ1, H2AC16, H2AC6, H2BC4, HADH, HADHB, HIBADH, HIGD2A, HIPK2, HMGB3, HMGCS1, HPRT1, HSD17B12, HSD17B4, HSDL2, HSP90AA1, HSPA8, HSPA9, HSPD1, HSPE1, IDH1, IDH3G, IDI1, IFI27,
IMPDH1, IVD, KCNK2, LDHA, LDHB, LIPE, LONP2, LPCAT3, LPIN1, LPL, LRRC58, LRRC59, MARCHF5, MARCHF6, MCCC1, MDH2, ME1, MGST1, MGST3, MICOS10, MKNK2, MLF2, MMUT, MPC2, MRAP,
MRPL12, MRPL16, MRPL18, MRPL20, MRPL30, MRPL34, MRPL37, MRPL51, MRPS34, MSMO1, MTCH2, NABP1, NDUFA13, NDUFA2, NDUFA3, NDUFA5, NDUFA6, NDUFA7, NDUFA8, NDUFA9, NDUFAB1, NDUFB10, NDUFB11, NDUFB2, NDUFB3,
NDUFB5, NDUFB6, NDUFB7, NDUFB8, NDUFB9, NDUFC1, NDUFS1, NDUFS2, NDUFS3, NDUFS5, NDUFS6, NDUFV1, NDUFV2, NDUFV3, NOP10, NPC2, NSDHL, OGDH, ORMDL3, PABPC1, PCK1, PCYOX1, PDHA1, PDHB, PDK4,
PFKL, PGAM1, PGK1, PGLS, PGM2, PHB2, PIGQ, PIM3, PLIN2, PLIN4, PNPLA2, POLR2L, PPA1, PPIA, PPP2R1B, PPP2R5A, PRDX1, PRDX3, PRKACA, PRNP, PRXL2A, PSAT1, PSMA1, PSMA6, PSMB3,
PSMB7, PSME2, PTMS, QDPR, RARRES2, REEP5, REEP6, RETSAT, RNF11, ROMO1, RPL39L, RTN3, S100A1, SAMM50, SARAF, SCARB1, SCP2, SDHAF1, SDHB, SDHC, SDHD, SLC1A5, SLC25A1, SLC25A10, SLC25A39,
SLC25A5, SNCG, SOD1, SOD2, SORBS1, SUCLA2, SUCLG1, TALDO1, TFRC, THRSP, TIMM13, TIMM23, TKT, TMEM147, TOB1, TOMM7, TPI1, TRAF4, TSPO, UBB, UBC, UBD, UQCR10, UQCR11, UQCRB,
UQCRC1, UQCRC2, UQCRH, UQCRQ, YBX3, YWHAB, YWHAG
